Gene list: A549 RUCAPARIB 10NM 72H
Species: Homo sapiens
Database: Enrichr library Sciplex Drug Perturbation Signatures 2025
Set type: genes differentially expressed after treatment with a drug or compound
Resource: https://jaspar.elixir.no/

Up-regulated or higher (500):
AGR2, BCAR3, TTLL10, IRF2BP2, SAMD4B, RAB2A, NDUFS1, ETFA, CCNJL, DIAPH2, SMYD2, NFAT5, SLC22A23, DENND11, ARHGEF28, UBE2E2, SHLD1, PDE8B, P2RX4, XPNPEP3, LARP4B, RAP1B, NOP58, EEF1D, XIAP,
DUSP5, SCFD1, SIL1, PTPRM, FAM114A1, PHTF2, UBE2H, ANGPTL4, EPS8, ABCC3, ERBB3, PTPRK, CUX1, SLC2A3, AKAP13, FGG, BCL3, USP42, CLASP1, GCNT3, FER, PCSK5, PLCB1, SOS1, TMEM165,
EVA1C, CPEB4, ZNF609, STEAP2, ST8SIA4, FRMD3, SLC16A3, TES, NR4A2, CLIP2, GNAQ, GABARAPL1, PPP4R3A, CSNK1A1, DCP1A, YIPF4, STX5, BCAS3, CRLS1, TM4SF1, PGK1, NRG1, LRP10, CACNA1D, DSTN,
FN1, BASP1, CEACAM1, HIP1, MTHFD1L, GPCPD1, WDR72, NEDD9, TSG101, CADM1, BRD3, UROS, DIMT1, PLEKHA5, RHPN2, TM4SF20, USH1C, STRN, WWOX, NR4A3, RAB1A, PDLIM5, KIF13A, ASAH1, MORF4L1,
YWHAZ, OSBPL1A, TRAM1, EHMT1, PPP1R9A, CEP112, NAP1L1, PDXK, PTGS2, ERN1, YAP1, TSPAN14, IGF1R, TOP6BL, YBX3, C2CD5, MYL6, RSRP1, NEDD4, RBPMS, FAM107B, CFLAR, TFPI, MAML2, ANKRD27,
NR1D2, EPHB2, ZBTB4, CEACAM6, FNDC3B, FGB, COG5, FOXO3, LCMT1, CHD6, HM13, FAM222B, ETF1, DENND1A, WASF2, FILIP1, CALU, TUBB6, ETNK1, STK38, OSBP, HMGCS1, TMEM156, KANK1, COL4A5,
PARD6B, CSRP1, RIN2, PTGR1, STXBP5, FOXO1, LMCD1, SKP1, ITPRID2, TNFSF15, SCAPER, MAF1, FBXL20, NSD3, TMF1, MAFF, SLC22A3, SLC25A16, LAMC1, UTRN, MYO1D, RBM23, ACTG1, RIOK3, SLC41A2,
CAMK2N1, ALCAM, WWP1, TAPBP, DUSP4, ITPA, NR4A1, KLHL24, RPL15, ST6GAL1, HDAC8, PAPPA, EXOC6B, CNTNAP3, CDYL, HNRNPUL1, GNB5, IL18, SPATA6L, WWC2, PCED1B, POGZ, DPEP2, EGR1, KIAA0319L,
ANK3, IRS1, LPGAT1, MITF, FBXO36, ALDH3B1, CREB3L2, KLHL5, PAFAH1B2, EEF2, UBE2K, WIPI1, GBA2, TARBP1, MCU, WSB1, ZFP36L2, MKLN1, SLC25A21, NIPA1, ATG10, IQCJ-SCHIP1, EXT1, TTC6, RBM39,
PATJ, BCL7A, SLC36A4, CFDP1, ARFGAP3, RNF19A, UNC13A, SPAST, NOSTRIN, NCOA1, EYA4, ESYT2, PIK3C2A, MAP3K5, SGCE, BICC1, ANKRD28, JADE1, CYP24A1, PPP1R13B, FMO5, TULP4, PPFIBP1, YWHAG, TGFBR2,
SEC23A, DSPP, ARHGAP5, ARF4, IGSF1, MYO1E, GCC2, SETD3, TACC1, SENP6, HPGD, MYO9A, VDAC2, RARRES1, ARHGEF3, BAG1, LMO7, CNTN1, GPRC5A, PTGES3, CPPED1, PLCH1, PDE4B, IGFBP3, B4GALT1,
SSBP3, USP36, PTBP3, MAPK6, EZR, DIP2B, PLAUR, PRKCSH, CASP9, TNS3, PCDH9, FOSL2, RPS18, SERINC1, RPS9, CNKSR2, SGPP1, GAB2, PXMP2, NBEA, POF1B, BMP6, ZNF33B, TCP11L1, PON2,
UACA, NAMPT, SLC38A1, TPM4, RPS3, HP1BP3, SLC33A1, USP53, RRAS2, AGAP1, CASK, TCF25, HIBADH, PI4KA, FBXW7, FOXN2, STT3B, BRWD3, PPP3CA, MAP3K20, LRP6, ADAM17, PLEKHH2, BMPR1B, SMAD2,
SRSF5, PRKCE, DNAJC22, CTNND1, LDLR, FHIT, CERS6, KCNT2, PABPC1, TGFBR3, PHLDB2, MINDY2, AKT3, TIPARP, TBCK, PRPF3, ING5, ARPC2, PLPP1, BTRC, TRIM33, RERE, FRYL, MAVS, EML4,
EHBP1, RBBP6, DNAH5, FOCAD, DIP2A, PHLPP1, ZNF652, ARHGAP12, YAF2, SPTAN1, MAGI2, TM4SF4, EIF4G3, OGA, TPCN1, NCALD, ERCC1, TSC2, IFT88, AGO2, NCOR1, SRSF11, DDHD1, TRPM7, FAM177A1,
PLA2G4A, VPS53, CATSPERB, ABL2, PTCH1, SYAP1, SVIL, ANKRD44, MEGF9, YWHAQ, ADIPOR2, CHGB, UTP14A, SKIL, TPM1, THSD7A, MACROD2, PCLO, RRBP1, CA12, FSTL4, FARP1, ZNF331, BNIP3L, UGCG,
BCAS1, ZBTB20, RPS16, PAQR5, EDN1, HGD, FGL1, PITPNC1, MEF2D, PLD5, RABEP1, CD55, AKAP12, PCSK6, OPHN1, TBC1D4, CLU, CYSTM1, SANBR, DKK1, CXADR, ERBIN, TMOD3, PTPRF, AQP3,
TTC19, LOC102724023, FBXL2, SEC31A, PLCB4, STOX2, CRIM1, DYNC2I1, TEAD1, CCDC68, CAMK2D, SAMD4A, PPP6R2, SNX6, TP63, MYO6, IFT81, DGKD, ARID1A, CNNM2, LARGE1, CYB5B, FCGBP, DENND5B, CP,
NECTIN2, TANC2, BAZ2B, SYBU, TTC3, ARHGAP26, SND1, KMT5B, NT5DC3, MAPK8, CSTPP1, RAPH1, LRMDA, SLC35F5, MUC5AC, TMEM263, FOSL1, IL6ST, SYT17, KPNA6, PKP4, IGF2BP2, WWP2, MYADM, CAPN7,
FOXP1, MUC5B, DGKH, RPS6KA3, RPL13A, TMED5, SH3PXD2A, TMC5, KLHL15, PICALM, ZC3H14, SRFBP1, SECISBP2, ERRFI1, ADNP2, PLPP3, PARP4, MICU1, LMBR1, TMEM41B, GOLGA3, BAZ2A, GCN1, IRS2, CSNK1D

Down-regulated or lower (499):
ABCC1, ABCC2, ABTB2, ABTB3, ACSL3, ACTN4, ACTR2, ACTR3, ADNP, ADPGK, AFF1, AHNAK2, AKR1B1, AKR1B10, AKR1C1, AKR1C2, AKR1C3, ALDH1A1, ALDH3A1, ALG3, ANKRD11, ANKRD17, ANO6, ANXA1, ANXA2,
ANXA4, AP1S3, AP2M1, APBB2, APMAP, APP, AREL1, ARFGEF2, ARHGAP11B, ARHGAP35, ARID2, ARID4B, ARL15, ARMH3, ASAP1, ASH1L, ASPH, ASPM, ATAD2B, ATAD5, ATP1B1, ATP1B3, ATP5F1B, ATP5MC1, ATP5MC2,
ATP8B1, ATRN, ATXN1, ATXN2, B4GALT5, BAIAP2L1, BAZ1A, BAZ1B, BIRC6, BLVRB, BMPR2, BNC2, BRCA1, BRIP1, BSG, BTBD7, BUB1, C1GALT1, C2CD3, CALM1, CALR, CAMKMT, CAPN2, CAPNS1, CAPRIN1,
CBL, CBX1, CBX3, CCNI, CD109, CD44, CD63, CDC27, CDC7, CELF1, CEMIP2, CENPB, CENPF, CENPK, CENPP, CEP128, CEP170, CEP290, CEP350, CGGBP1, CKAP5, CLIP1, CLPTM1, CMIP, CNOT1,
CNTNAP3B, COMMD10, COX5A, COX8A, CPEB3, CRACD, CREBBP, CTBP2, CTDSPL2, CTNNA1, CTSD, CUL3, DBF4B, DCTN1, DDB2, DDRGK1, DDX46, DHDDS, DHRS3, DHX32, DLGAP3, DNA2, DNAJC10, DNAJC2, DPY19L1,
DROSHA, DTL, DTNB, DYNC1H1, EEF2K, EFL1, EGFR, EGLN1, EIF4G1, ELF2, ENO1, ENOSF1, EPB41L1, EPC2, EPHX1, EPN2, EXOC4, FADS2, FAF1, FAF2, FAN1, FANCA, FANCI, FANCM, FBL,
FDPS, FHL2, FKBP15, FLNA, FLNB, FMNL2, FNBP4, FOXJ3, FOXK2, FRMD5, FTH1, FTL, FTO, G3BP2, GAPDH, GART, GATAD2A, GATAD2B, GFM1, GGT7, GIGYF2, GMPS, GNPDA1, GPATCH2, GPBP1,
GPC6, GPR39, GPRIN3, GPX2, GRB2, GSR, GTF2IRD1, GULP1, H2BC5, HACD3, HADHA, HEATR1, HECW1, HERC1, HIF1A, HMGB1, HNRNPU, HSP90AA1, HSP90B1, HSPA5, HUWE1, IDH1, ITGB5, JMJD1C, KANSL1,
KATNBL1, KDELR1, KDM2A, KHSRP, KIAA1958, KIF11, KIF3C, KLF5, KMT2E, KNL1, KNTC1, KPNA3, KRIT1, KRT18, KRT19, KRT7, KRT8, KRT81, KRTAP11-1, KYNU, LARP4, LATS1, LHFPL2, LIN9, LMNA,
LOC112694756, LPAR1, LPP, LRIF1, LRP8, LRRFIP1, LSM14A, LUC7L3, MACF1, MACROH2A1, MAML3, MAP3K2, MAP4, MAP7, MARK3, MCCC2, MCM10, MDM2, MDN1, MECP2, MED13, MED27, MEF2A, METTL15, MFHAS1,
MGAT5, MKI67, MLLT10, MLLT3, MMS22L, MPG, MPRIP, MRPS27, MRPS34, MRTFA, MSRB3, MUSK, MYO19, NAA50, NCAPG2, NCOA3, NDRG3, NDUFAB1, NEO1, NF1, NFIA, NIPSNAP2, NPAS2, NQO1, NRCAM,
NRIP1, NRP2, NSD2, NSMCE2, NUCKS1, NUDC, NUMB, NUP155, NUP205, NVL, OLA1, ORC3, PA2G4, PAFAH1B1, PALLD, PARD3, PARK7, PARN, PARPBP, PDE3A, PDE7B, PDIA6, PDS5A, PDSS2, PEAK1,
PECR, PFN1, PHACTR4, PHC3, PHGDH, PHKB, PIAS1, PIR, PKM, PKN2, PLCE1, PLEKHA6, PMEPA1, PNPT1, POLK, POLR2B, POLR2L, POLR3A, POTEF, PPARG, PPP1R12A, PPP2R5E, PPP6R3, PRC1, PRDX1,
PREPL, PRIM2, PRKDC, PROC, PRPF40A, PRPF40B, PRPF8, PRR11, PRRC2C, PSD3, PSME4, PSMF1, PTBP2, PTK2, PTPN4, PTPRG, PTPRJ, PUS7, QKI, QRICH1, QSER1, RAB10, RAB3GAP2, RAD18, RAD23B,
RAD51B, RAD9A, RARB, RBL1, RBM26, RBM33, RBM47, RC3H2, RCOR1, RFWD3, RFX3, RFX7, RIC1, RNASE12, RNF103-CHMP3, RNF213, RNF216, RNF43, RNGTT, ROBO1, RPL10A, RPL19, RPL27A, RPL38, RPLP1,
RPS19, RPS2, RPS5, RPS6, RSF1, RSRC1, RTN3, RTN4, S100A4, SAR1B, SBF2, SCAMP2, SCARA5, SCD, SEC11A, SEPTIN9, SET, SETD5, SF3B1, SIPA1L3, SLC1A5, SLC2A6, SLC30A6, SLC38A10, SLC39A14,
SLC3A2, SLC75A1, SLC7A11, SLTM, SMAD3, SMAD6, SMC3, SMCHD1, SMG1, SMG6, SNRNP70, SOD2, SP3, SPC25, SPSB1, SPTBN1, SPTLC2, SQSTM1, SRPK2, SSH1, SSH2, SSR4, STAT6, STIL, STIP1,
STK38L, STX8, SUCLG2, SUMF1, SUPT16H, SUSD6, SYNE2, SYT1, TANK, TAOK1, TAOK3, TBC1D22A, TBC1D8, TCF12, TFCP2, THADA, TIMELESS, TKT, TMEM214, TMEM230, TNFAIP8, TNKS2, TNPO1, TNPO2, TNPO3,
TOP2A, TOP3A, TOPBP1, TP53, TPI1, TRAPPC10, TRNP1, TTC17, TUBA1B, TUBB, TUFM, TXNRD1, U2SURP, UBA2, UBC, UBE2E1, UBE2G1, UBL4A, UBN1, UBR5, UBXN2A, UCK2, UGDH, USP48, VKORC1L1,
VMP1, VPS13B, VPS13C, VPS72, WAC, WDFY2, WDHD1, WDR76, WIPF2, WWTR1, XPO1, XPO6, XRCC5, ZC3H13, ZCCHC7, ZDHHC17, ZDHHC21, ZER1, ZFYVE16, ZMPSTE24, ZNF566, ZNF638, ZNF780B, ZWILCH
